BRD-K10846167_N-((1H-naphtho[2,3-d]imidazol-2-yl)methyl)-2-morpholino-9-(thiophen-3-yl)-9H-purin-6-amine_MCF7_6.0_h_10.0_um
Homo sapiens, Harmonizome dataset LINCS L1000 CMAP Signatures of Differentially Expressed Genes for Small Molecules

Set type: small molecule perturbation
Association: gene-small molecule associations by differential expression of gene following small molecule perturbation
Measurement: gene expression by L1000 assay

Increased expression (67):
- UGP2 (UDP-glucose pyrophosphorylase 2)
- KRT20 (keratin 20)
- GADD45B (growth arrest and DNA damage inducible beta)
- COL3A1 (collagen type III alpha 1 chain)
- H1-2 (H1.2 linker histone, cluster member)
- RPS4Y1 (ribosomal protein S4 Y-linked 1)
- SAT1 (spermidine/spermine N1-acetyltransferase 1)
- NLGN4X (neuroligin 4 X-linked)
- FOSB (FosB proto-oncogene, AP-1 transcription factor subunit)
- CA4 (carbonic anhydrase 4)
- PSMB9 (proteasome 20S subunit beta 9)
- PRKACB (protein kinase cAMP-activated catalytic subunit beta)
- VIM (vimentin)
- OLFM4 (olfactomedin 4)
- HLA-B (major histocompatibility complex, class I, B)
- NMU (neuromedin U)
- EMP1 (epithelial membrane protein 1)
- SPON1 (spondin 1)
- KCNJ2 (potassium inwardly rectifying channel subfamily J member 2)
- PTGS1 (prostaglandin-endoperoxide synthase 1)
- PRKAR2B (protein kinase cAMP-dependent type II regulatory subunit beta)
- DKK3 (dickkopf Wnt signaling pathway inhibitor 3)
- ROBO1 (roundabout guidance receptor 1)
- PCCA (propionyl-CoA carboxylase subunit alpha)
- CD36 (CD36 molecule (CD36 blood group))
- TRD (T cell receptor delta locus)
- NSG1 (neuronal vesicle trafficking associated 1)
- COL1A2 (collagen type I alpha 2 chain)
- GPM6A (glycoprotein M6A)
- HLA-C (major histocompatibility complex, class I, C)
- GGH (gamma-glutamyl hydrolase)
- STEAP1 (STEAP family member 1)
- GPRC5B (G protein-coupled receptor class C group 5 member B)
- DCN (decorin)
- COL11A1 (collagen type XI alpha 1 chain)
- APLP2 (amyloid beta precursor like protein 2)
- PECAM1 (platelet and endothelial cell adhesion molecule 1)
- ZFPM2 (zinc finger protein, FOG family member 2)
- TMEM158 (transmembrane protein 158)
- IER3 (immediate early response 3)
- GAS7 (growth arrest specific 7)
- TRDV3 (T cell receptor delta variable 3)
- COLEC12 (collectin subfamily member 12)
- PCK1 (phosphoenolpyruvate carboxykinase 1)
- MS4A12 (membrane spanning 4-domains A12)
- CLCA1 (chloride channel accessory 1)
- COL6A3 (collagen type VI alpha 3 chain)
- TPSAB1 (tryptase alpha/beta 1)
- COL6A2 (collagen type VI alpha 2 chain)
- 1060P11.3
- STK10 (serine/threonine kinase 10)
- HLA-G (major histocompatibility complex, class I, G)
- COL1A1 (collagen type I alpha 1 chain)
- ANOS1 (anosmin 1)
- EDNRB (endothelin receptor type B)
- UGT2B17 (UDP glucuronosyltransferase family 2 member B17)
- CXCL8 (C-X-C motif chemokine ligand 8)
- FOS (Fos proto-oncogene, AP-1 transcription factor subunit)
- IFITM1 (interferon induced transmembrane protein 1)
- TARP (TCR gamma alternate reading frame protein)
- DDIT4 (DNA damage inducible transcript 4)
- PPBP (pro-platelet basic protein)
- HLA-F (major histocompatibility complex, class I, F)
- H2AC6 (H2A clustered histone 6)
- CLC (Charcot-Leyden crystal galectin)
- SLC26A3 (solute carrier family 26 member 3)
- GJA1 (gap junction protein alpha 1)

Decreased expression (77):
AKR1C1, AKR1C2, ATP1B1, AURKA, BAG3, BAMBI, BAZ1A, BLCAP, CA12, CANT1, CCNF, CDC25A, CDCA4, CDK7, CDKN1B, DBF4, DKK1, DNAJB1, EEIG1, EIF5, ELF1, EXOSC4, FADS1, GABPB1, GALNT6,
GATA3, GCH1, HOXC6, HSPB8, IDI1, IPO7, IST1, JMJD6, KAT6A, KPNA2, KRT14, KRT15, KRT7, KYNU, LARP4, MED13, MPZL2, NCK1, NET1, NOP2, NR2F2, NRIP1, NUP85, PALLD, PFKP,
PIK3R1, PLK1, PPM1D, PROM1, RAD9A, SCAF8, SEPHS1, SERPINB5, SLC19A2, SLC38A1, SLC5A3, SLC6A14, TACC2, TBP, TCN1, TFPI, TIMM9, TIPARP, TMEM243, TRIM29, TSC22D2, TSKU, UCP2, VGLL4, XBP1,
YTHDF1, ZMYM2
